Organism: Homo sapiens
Source: Harmonizome dataset Tahoe Therapeutics Tahoe 100M Perturbation Atlas
Set type: drug perturbation
Association: gene-drug perturbation associations by differential expression of gene following drug perturbation
Measurement: gene expression by RNA-seq

Increased expression (100):
HSPA5, SOD2, SPTBN1, MYH9, TRIO, ASPH, APP, AHNAK, NAMPT, FRMD4A, HSP90B1, IGFBP3, MDM2, ZFAND3, IFRD1, KCNMA1, NAV2, HNRNPU, NPM1, FMNL2, PPP1R15A, ABTB2, CANX, ATP13A3, YWHAZ,
PTPRJ, DYRK1A, ATF3, SPAG9, SUCO, PTK2, CTBP2, ANXA5, ESYT2, TNFRSF10B, KDM3A, RAB1A, ANKRD11, HBP1, PALM2AKAP2, SLC5A3, UBQLN1, FAM13A, ARL6IP1, HELZ, MARCHF6, YWHAQ, HIVEP2, GFPT1, KMT2C,
UBR5, ANKRD33B, PLOD2, SMG1, RB1CC1, AUH, COG5, RAD21, EIF3H, OGA, JAK1, ICAM1, GPC5, NFE2L1, PLEC, ARIH1, SMAD3, SDC4, HDLBP, CAVIN1, TNKS, BHLHE40, TRA2A, TTC3, MICAL3,
CDK13, DOCK5, DENND4C, TRPM7, LAMC1, IARS1, PUM2, CHD1, ALDH1A1, GNAI3, EIF4A2, HMGB2, RPS6KC1, USP3, BZW1, CADM1, CNOT1, PALS2, RPS2, EIF4H, WAC, EIF2AK3, IQGAP1, CRY1, ABTB3

Decreased expression (100):
VIM, SPARC, ZFP36L1, TMSB10, FTL, CCL2, PFN1, CSF1, B2M, CXCL8, HSP90AA1, NUCKS1, MT2A, PABPC1, GAPDH, CBX3, MAP1B, TUBA1B, P4HB, HLA-B, PHLDA1, MGST1, RPL35A, CYB5R3, CD44,
POTEF, AKR1B1, HSPB1, PLIN2, TOP2A, RPL23, MYADM, CTSD, RTN4, TFPI, DIAPH3, UGCG, HMGA1, RHEX, EIF2AK2, PKM, MARCKS, ARL4C, RPS6, TSHZ2, NHERF1, GLIS3, GPC6, CKAP4, RPL9,
TUBA1C, TAGLN2, S100A11, IFI44L, S100A6, SON, IFITM3, HM13, IFI6, IFI27, S100A10, UBXN4, LITAF, CXXC1, IFI16, MX1, ZC3HAV1, RPL12, SMC4, RPS13, EIF5B, NUCB2, PTBP3, CDCP1, UQCRB,
LGALS1, SMIM44, LY6E, RPS19, BIRC3, PSMA7, RPLP2, NRP1, ARPC1B, TMEM165, ANPEP, RAI14, CENPF, PAX8, CHCHD2, PRRC2C, CALD1, ARHGAP29, DCBLD2, HLA-A, HLA-C, EGR1, TPI1, LGALS3BP, HSPD1

Set: Cloxacillin (sodium)_A498
Cloxacillin (sodium) perturbation in A498 cell line (Tahoe Therapeutics)
